Organism: Homo sapiens
Source: CM4AI KOLF21J CRISPRi Gene Perturbation Atlas, Harmonizome

Up-regulated genes (247):
ABRA, ACE2, ACER1, ACR, ADAM2, ADAP1, ADGRA1, ADORA3, ADRB1, ADTRP, AFF1, AHSG, ALDH8A1, ANKRD20A1, APBA3, ARID3A, ASB14, ASDURF, ATP13A5, BLNK, BMP3, BRDT, BTNL8, C2CD4B, C2orf81,
C3orf80, C9orf57, CALHM5, CARD6, CASQ2, CATSPERZ, CBLN2, CCDC92, CCN3, CD300LF, CD48, CDH22, CFAP99, CGB7, CIITA, CKMT1B, CLCNKA, CLDN11, COL1A1, COL6A6, COPS9, CRIP2, CRX, CSNK2A3, CYP2J2,
CYSLTR1, DDAH2, DEPP1, DIS3L2, DOC2A, DRC5, DRD3, DSCAM, DUOX2, DYNLT4, EDEM1, EFCAB12, EMC9, EPO, ERLN, ERVW-1, FAM193B, FOXN4, FPR3, FTSJ1, GABRR1, GALNT1, GET3, GH2, GLB1L,
GLRA3, GNAT3, GOLGA6C, GOLGA8R, GPR12, GPR22, GPR45, GPR50, GRAP2, GRIA2, GRK1, GSTT2, H4C14, HBA2, HBZ, HCRTR2, HDAC5, HECTD4, HIGD2B, HMBS, HORMAD1, HPCA, HPD, HRG, HSF2,
HYAL1, ICAM2, IFT54, IGF1, IL17REL, IL1R1, IL33, IL9R, IMPG2, IRF5, ISL2, ITGA8, KCNJ9, KDM6B, KLF7, KLHL6, KNSTRN, KRT34, LAMP3, LANCL3, LGALS4, LHFPL7, LMX1B, LOC122539214, LOC124903317,
LOXL4, LRRC10B, LRRC31, LRRC52, LRRC73, LRRTM3, LST1, LTN1, MAST1, MEGF10, MEP1B, MLC1, MMP10, MOV10L1, MPL, MUC13, MUC16, NDUFB9, NGB, NKX6-2, NOTO, NPPB, NWD2, NXPH3, OPA1,
OR13A1, OR1F1, OR1L8, OR52E5, OR52N1, OR56B1, OR6B1, OSGIN1, OXT, PAMR1, PCDHGB5, PDK4, PDZRN4, PGA5, PGC, PHOSPHO1, PLCE1, PMEPA1, PPP1R14D, PRF1, PRL, PROCA1, PRR20G, PRR22, PRRT1B,
PRRX1, PTGDR, PTGER4, PTTG1IP, PYHIN1, RASA4, RBM24, REELD1, RFPL2, RIMKLB, ROS1, RPL39L, RSPH6A, RTL9, SAMD5, SAXO4, SCIMP, SEPTIN12, SEPTIN7, SIM1, SLC25A28, SLC46A3, SLC4A1, SLC9C2, SLFN12L,
SLFN14, SMIM36, SPATA17, SPDEF, SPINK4, SPINK9, SPRR2G, SSR4, SST, STPG2, STX17, SUSD2, SYNGR4, TAGLN, TAS2R19, TAS2R43, TBC1D3L, TBX3, TCF21, TCF23, TEX53, TMEM171, TMEM179, TMEM184A, TMEM213,
TMPRSS4, TMPRSS5, TNFRSF4, TNKS, TRAF3IP3, TREH, TRIM10, TSPAN19, TUBAL3, TXLNB, UMPS, UPB1, VAV1, WFDC9, XYLT1, ZC3H11D, ZFAND2B, ZMYND12, ZNF556, ZNF625, ZNF790, ZSWIM2

Silenced gene: ZNF763
